Organism: Homo sapiens
Source: Enrichr library LINCS L1000 Chem Pert
Set type: genes differentially expressed after treatment with a drug or compound
Resource: https://clue.io/

Up-regulated or higher (55):
APOD, B9D2, CLDN7, BLOC1S1, NRIP1, WFS1, SOX11, CIB2, CCNF, ASGR2, ESR1, HACL2, IFNA2, BBS4, DLEC1, GDI2, BCR, HCG4B, KLHL21, BRCA2, CPNE6, FGFR2, CDK10, CEP57, HNRNPUL1,
TMEM267, CBLB, ADAMTS2, CAV2, CASP10, ATXN7L1, AHNAK, DPT, RASGRF1, FOXJ3, ASPH, RETREG2, CREB1, PMAIP1, CYP2A7, ABHD2, ECEL1, CNOT8, RFNG, CASP1, PLXNA1, ATP4A, MAN2B1, HMGA2, C2,
COMT, APOC4, HADHB, GULP1, GPATCH8

Down-regulated or lower (110):
- AAGAB (alpha and gamma adaptin binding protein)
- ABI2 (abl interactor 2)
- ACD (ACD shelterin complex subunit and telomerase recruitment factor)
- ADAM17 (ADAM metallopeptidase domain 17)
- ADGRG1 (adhesion G protein-coupled receptor G1)
- ALDH7A1 (aldehyde dehydrogenase 7 family member A1)
- ALPK1 (alpha kinase 1)
- ANGEL2 (angel homolog 2)
- ANK2 (ankyrin 2)
- APMAP (adipocyte plasma membrane associated protein)
- ARPP19 (cAMP regulated phosphoprotein 19)
- ARSL (arylsulfatase L)
- ATP5F1D (ATP synthase F1 subunit delta)
- ATP6V0A1 (ATPase H+ transporting V0 subunit a1)
- BAG3 (BAG cochaperone 3)
- BHMT2 (betaine--homocysteine S-methyltransferase 2)
- BICD2 (BICD cargo adaptor 2)
- CACYBP (calcyclin binding protein)
- CAD (carbamoyl-phosphate synthetase 2, aspartate transcarbamylase, and dihydroorotase)
- CD44 (CD44 molecule (IN blood group))
- CEBPZ (CCAAT enhancer binding protein zeta)
- CEP135 (centrosomal protein 135)
- CHAC1 (ChaC glutathione specific gamma-glutamylcyclotransferase 1)
- CLCNKB (chloride voltage-gated channel Kb)
- COPS7B (COP9 signalosome subunit 7B)
- COX7C (cytochrome c oxidase subunit 7C)
- CPA2 (carboxypeptidase A2)
- CPNE6 (copine 6)
- CPOX (coproporphyrinogen oxidase)
- CTNNAL1 (catenin alpha like 1)
- CTRB2 (chymotrypsinogen B2)
- CXCL2 (C-X-C motif chemokine ligand 2)
- CYP2W1 (cytochrome P450 family 2 subfamily W member 1)
- DAPK1 (death associated protein kinase 1)
- DBI (diazepam binding inhibitor, acyl-CoA binding protein)
- DBP (D-box binding PAR bZIP transcription factor)
- DCAF11 (DDB1 and CUL4 associated factor 11)
- DEFB1 (defensin beta 1)
- DMP1 (dentin matrix acidic phosphoprotein 1)
- DPF2 (double PHD fingers 2)
- DTNA (dystrobrevin alpha)
- FGFR4 (fibroblast growth factor receptor 4)
- FPGS (folylpolyglutamate synthase)
- FZD9 (frizzled class receptor 9)
- GATA3 (GATA binding protein 3)
- GJB3 (gap junction protein beta 3)
- GOSR1 (golgi SNAP receptor complex member 1)
- GTPBP8 (GTP binding protein 8)
- GZMK (granzyme K)
- HAVCR1 (hepatitis A virus cellular receptor 1)
- HLA-DRA (major histocompatibility complex, class II, DR alpha)
- HUNK (hormonally up-regulated Neu-associated kinase)
- HUS1 (HUS1 checkpoint clamp component)
- ID4 (inhibitor of DNA binding 4)
- IFNA14 (interferon alpha 14)
- IGF1R (insulin like growth factor 1 receptor)
- INO80B (INO80 complex subunit B)
- INTS9 (integrator complex subunit 9)
- IQCH (IQ motif containing H)
- ITGA4 (integrin subunit alpha 4)
- ITGB4 (integrin subunit beta 4)
- ITPR1 (inositol 1,4,5-trisphosphate receptor type 1)
- JMJD7 (jumonji domain containing 7)
- KCNQ2 (potassium voltage-gated channel subfamily Q member 2)
- KCTD7 (potassium channel tetramerization domain containing 7)
- KIF17 (kinesin family member 17)
- KLHL20 (kelch like family member 20)
- LAMA2 (laminin subunit alpha 2)
- LEPR (leptin receptor)
- LOC100508797
- MAP7D1 (MAP7 domain containing 1)
- MCTP1 (multiple C2 and transmembrane domain containing 1)
- MSX1 (msh homeobox 1)
- NCR1 (natural cytotoxicity triggering receptor 1)
- NFKBIB (NFKB inhibitor beta)
- NOX1 (NADPH oxidase 1)
- NPAS2 (neuronal PAS domain protein 2)
- OSBPL7 (oxysterol binding protein like 7)
- PARD3 (par-3 family cell polarity regulator)
- PDE6G (phosphodiesterase 6G)
- PHKA1 (phosphorylase kinase regulatory subunit alpha 1)
- PPP1R12B (protein phosphatase 1 regulatory subunit 12B)
- PRDM16 (PR/SET domain 16)
- PRKX (protein kinase cAMP-dependent X-linked catalytic subunit)
- PRNP (prion protein (Kanno blood group))
- PRR5 (proline rich 5)
- PTPN13 (protein tyrosine phosphatase non-receptor type 13)
- PTPRC (protein tyrosine phosphatase receptor type C)
- RAB3GAP1 (RAB3 GTPase activating protein catalytic subunit 1)
- RBKS (ribokinase)
- RPA2 (replication protein A2)
- RRAGA (Ras related GTP binding A)
- SERPINA6 (serpin family A member 6)
- SLC25A4 (solute carrier family 25 member 4)
- SMYD3 (SET and MYND domain containing 3)
- SNHG20 (small nucleolar RNA host gene 20)
- TAF4 (TATA-box binding protein associated factor 4)
- TAF6 (TATA-box binding protein associated factor 6)
- TAX1BP1 (Tax1 binding protein 1)
- TCF20 (transcription factor 20)
- TLE6 (TLE family member 6, subcortical maternal complex member)
- TMEM230 (transmembrane protein 230)
- TRAM2 (translocation associated membrane protein 2)
- TSKU (tsukushi, small leucine rich proteoglycan)
- USP15 (ubiquitin specific peptidase 15)
- WWC2 (WW and C2 domain containing 2)
- ZFAND5 (zinc finger AN1-type containing 5)
- ZKSCAN5 (zinc finger with KRAB and SCAN domains 5)
- ZNF629 (zinc finger protein 629)
- ZNF821 (zinc finger protein 821)

Gene list: CPC020 HCC515 6H-sulindac-10.0
